BRD-A01973626_-666_VCAP_24.0_h_10.0_um
Homo sapiens, Harmonizome dataset LINCS L1000 CMAP Signatures of Differentially Expressed Genes for Small Molecules

Set type: small molecule perturbation
Association: gene-small molecule associations by differential expression of gene following small molecule perturbation
Measurement: gene expression by L1000 assay

Increased expression (15):
- 1060P11.3
- ADD3 (adducin 3)
- BTG1 (BTG anti-proliferation factor 1)
- CAPN6 (calpain 6)
- CDKN2A (cyclin dependent kinase inhibitor 2A)
- CLU (clusterin)
- FOLR1 (folate receptor alpha)
- IFI27 (interferon alpha inducible protein 27)
- NFIB (nuclear factor I B)
- SPAG4 (sperm associated antigen 4)
- SRPX (sushi repeat containing protein X-linked)
- TCEAL9 (transcription elongation factor A like 9)
- TMT1A (thiol methyltransferase 1A)
- VIM (vimentin)
- ZBTB18 (zinc finger and BTB domain containing 18)

Decreased expression (11):
GCLC IRS1 EIF5A MAP7 CYBB SPINK2 DPYSL3 CD163 MYH10 CUX1 ACKR3
